# CPC007 PC3 24H-ncgc00183452-01-10.0

Organism: Homo sapiens
Source: Enrichr library LINCS L1000 Chem Pert
Set type: genes differentially expressed after treatment with a drug or compound
Resource: https://clue.io/

Up-regulated or higher (44):
AAGAB, APEH, CA14, COX7B, DKFZP434A062, EXT1, FOXM1, G6PC2, GNAI3, GNL3L, GRK6, HTR3A, HUNK, HUS1, IGF1R, IMPG1, INO80B, INTS9, ITIH4, KAT7, KBTBD11, KCNK5, KHDRBS3, KIF15, L1CAM,
LOX, MARS1, NOX4, NPAS1, NPM1, NPM3, NR4A1, PRR14, PRY, SHTN1, SIGLEC8, SLC29A1, SPICE1, SULT1E1, TALDO1, TAPBPL, TCF12, TCF20, WFDC8

Down-regulated or lower (42):
ACAT2 ADCY2 AGPAT1 AK2 ALDH3B1 AP1M2 ARL4C ASMT ATPAF2 BACE2 BLCAP BMAL1 BMP7 CASKIN2 CD207 CEP83 CHD3 CIB2 CIRBP CRY2 DEPDC5 DHRS2 DNAH17 DSP DUSP5
ELK4 ESRRA FASTKD2 GABRR2 GLP2R GNG11 HADHB INPP1 LSR MAPKBP1 METRN PIN1 TNFRSF21 TSEN2 WDR26 ZNF451 ZNF586
